Gene set: LJP006 SKBR3 24H-geldanamycin-0.37
Species: Homo sapiens
Database: Enrichr library LINCS L1000 Chem Pert
Set type: genes differentially expressed after treatment with a drug or compound
Resource: https://clue.io/

Up-regulated or higher (95):
ACSM3, AGR2, ATP6V1A, AUTS2, BAG3, BRD8, CCDC28A, CCNG1, CCNG2, CFB, CGA, COBL, COL4A5, CRTAP, CRYZ, DAB2, DEFB1, DLK1, DNAJB1, DYNLRB1, EGF, EIF2S3, EIF4B, ERBB4, FABP1,
FAM13A, FOLR1, FXR1, GLUL, GNE, GOLGB1, GSTM3, HSP90AB1, HSP90B1, HSPA1A, HSPA2, HSPA4L, HSPA8, HSPB8, HSPD1, HSPH1, IGFBP7, JMJD6, KIF14, KLHDC10, KNG1, KRT18, LANCL1, LAPTM4B, MATN2,
MECOM, MINDY1, MYO6, N4BP2L2, NBR1, NRIP3, OBSL1, OGDHL, PDCD4, PDZK1, PFKM, PIP, PPID, PRAME, PRKAR1A, PSMD10, PVALB, RETREG1, RETREG3, RHOBTB3, SCARB2, SCGB1D2, SCGB2A2, SELENOP, SLC39A6,
STAT3, TBC1D8, TBC1D9, TMT1A, TNFSF10, TNNT1, TOB1, TOM1L1, TOMM34, TSC22D1, TSPAN13, TWF1, TXNIP, UGCG, UGT2B28, UPK1B, UPK3B, XBP1, ZKSCAN1, ZNF451

Down-regulated or lower (91):
TNC KRT6A SERPINE1 HOPX AKAP1 CCL2 PNP PCNA TAGLN BGN NQO1 MFHAS1 AKAP12 AKR1C2 PDE8B ABCC3 MT1X KLF2 ID3 CHST2 ID4 PDGFRA DTL INHBA MMD
PEA15 NFKBIA CCN2 PLN SFN ANPEP LRP8 PMEPA1 POLE2 MT2A SFRP4 SLC39A14 NCAM1 FRZB ITGBL1 FKBP11 ASPN TPM1 CRLF1 JAG1 HAUS7 AKR1B10 MARCKSL1 HBB IER3
SMAD7 S100A9 PYCR1 CDC25A ISG15 CYP1B1 RGCC S100A7 PLPP3 CSTA SERPINE2 IFRD2 SULF1 AMDHD2 SPOCK1 LSR GAP43 SLC7A11 TIMM9 ABCB6 MACF1 TYMS PFKP PAFAH1B3 EIF4EBP1
ANXA5 NID1 YBX3 KLF4 KRT16 CHI3L1 SCD FABP5 COMP FOXG1 PNMA1 KRT6B PRKCD RFTN1 BMP2 H4C3
